Gene list: LJP006 HCC515 24H-torin-1-0.37
Species: Homo sapiens
Database: Enrichr library LINCS L1000 Chem Pert
Set type: genes differentially expressed after treatment with a drug or compound
Resource: https://clue.io/

Up-regulated or higher (84):
- COL11A1 (collagen type XI alpha 1 chain)
- CCNG2 (cyclin G2)
- BCAM (basal cell adhesion molecule (Lutheran blood group))
- MAGED2 (MAGE family member D2)
- BCAS1 (brain enriched myelin associated protein 1)
- BIK (BCL2 interacting killer)
- RCBTB2 (RCC1 and BTB domain containing protein 2)
- DUSP6 (dual specificity phosphatase 6)
- LETMD1 (LETM1 domain containing 1)
- FLRT3 (fibronectin leucine rich transmembrane protein 3)
- ABCC3 (ATP binding cassette subfamily C member 3)
- AMDHD2 (amidohydrolase domain containing 2)
- VCAN (versican)
- ABLIM1 (actin binding LIM protein 1)
- CD9 (CD9 molecule)
- CLDN10 (claudin 10)
- LYPD1 (LY6/PLAUR domain containing 1)
- EIF4B (eukaryotic translation initiation factor 4B)
- NOP53 (NOP53 ribosome biogenesis factor)
- MS4A1 (membrane spanning 4-domains A1)
- WT1 (WT1 transcription factor)
- JUP (junction plakoglobin)
- RIOK3 (RIO kinase 3)
- CRABP1 (cellular retinoic acid binding protein 1)
- MPO (myeloperoxidase)
- WDR45 (WD repeat domain 45)
- JAG1 (jagged canonical Notch ligand 1)
- NPTX2 (neuronal pentraxin 2)
- YBX3 (Y-box binding protein 3)
- SPATA20 (spermatogenesis associated 20)
- ZNF277 (zinc finger protein 277)
- VAT1 (vesicle amine transport 1)
- GPX4 (glutathione peroxidase 4)
- TPP1 (tripeptidyl peptidase 1)
- GLS (glutaminase)
- FN1 (fibronectin 1)
- CRIP1 (cysteine rich protein 1)
- HBP1 (HMG-box transcription factor 1)
- PDGFD (platelet derived growth factor D)
- HSD17B11 (hydroxysteroid 17-beta dehydrogenase 11)
- SPAG9 (sperm associated antigen 9)
- MARCKS (myristoylated alanine rich protein kinase C substrate)
- RPL36 (ribosomal protein L36)
- FOXO4 (forkhead box O4)
- H2AC6 (H2A clustered histone 6)
- SCNN1A (sodium channel epithelial 1 subunit alpha)
- N4BP2L2 (NEDD4 binding protein 2 like 2)
- CLEC11A (C-type lectin domain containing 11A)
- DEPTOR (DEP domain containing MTOR interacting protein)
- GPX1 (glutathione peroxidase 1)
- FOLR1 (folate receptor alpha)
- FXR1 (FMR1 autosomal homolog 1)
- TSC22D3 (TSC22 domain family member 3)
- FSCN1 (fascin actin-bundling protein 1)
- H2BC5 (H2B clustered histone 5)
- IGBP1 (immunoglobulin binding protein 1)
- IGFBP2 (insulin like growth factor binding protein 2)
- RPL31 (ribosomal protein L31)
- IFITM1 (interferon induced transmembrane protein 1)
- GRN (granulin precursor)
- CFB (complement factor B)
- GUSBP3 (GUSB pseudogene 3)
- RAB13 (RAB13, member RAS oncogene family)
- SLC7A11 (solute carrier family 7 member 11)
- SLC25A14 (solute carrier family 25 member 14)
- MGST3 (microsomal glutathione S-transferase 3)
- GALNT6 (polypeptide N-acetylgalactosaminyltransferase 6)
- ETHE1 (ETHE1 persulfide dioxygenase)
- GLUL (glutamate-ammonia ligase)
- SEL1L3 (SEL1L family member 3)
- CD24 (CD24 molecule)
- KIF5C (kinesin family member 5C)
- TRIB2 (tribbles pseudokinase 2)
- NFE2L1 (NFE2 like bZIP transcription factor 1)
- TXNIP (thioredoxin interacting protein)
- CDK5RAP3 (CDK5 regulatory subunit associated protein 3)
- SNHG32 (small nucleolar RNA host gene 32)
- CAST (calpastatin)
- ATM (ATM serine/threonine kinase)
- LYN (LYN proto-oncogene, Src family tyrosine kinase)
- SYT1 (synaptotagmin 1)
- ST6GALNAC2 (ST6 N-acetylgalactosaminide alpha-2,6-sialyltransferase 2)
- ATF4 (activating transcription factor 4)
- CAMLG (calcium modulating ligand)

Down-regulated or lower (63):
MYBL2, RPS6KA1, TFRC, GPER1, IGFBP3, RCAN1, CXCL14, LUM, FASN, PSMD12, EIF1AX, SCD, CDC25A, CNN3, DCN, LTF, TCIM, SFRP1, FEN1, CD36, SDC2, CXCL12, TMEM158, ALDH1A1, TUBG1,
ENO1, CALML5, TNC, RFC2, ASF1B, LGR5, RRM2, ATAD2, RAD51C, FABP7, NAT1, HIGD1A, PLA2G2A, EDNRB, MCM10, ENPP2, EIF4E, TIMELESS, COL5A1, IL6, AKAP12, GEM, CCNF, RGS2, MMP12,
VRK1, PLOD2, MYLK, GTF2A2, RBP4, CCL2, CDC6, ADH1B, LPL, DMD, CHRDL1, DTL, FANCI
